JG-98
Homo sapiens, Enrichr library LINCS L1000 Chem Pert Consensus Sigs

Set type: genes differentially expressed after treatment with a drug or compound
Resource: https://maayanlab.cloud/sigcom-lincs/#/Download

Up-regulated or higher (244):
ABCC5, ADA2, ADGRG6, AEBP1, AHNAK2, ALDOB, ALOX5, AMIGO2, ANP32B, ANXA3, AQP3, ARG2, ARHGEF2, ASNS, ASPN, ASS1, ATF3, ATF4, ATP10B, ATP2A3, ATP5IF1, AXL, BGN, BID, BTG2,
C1R, C4BPB, CALB1, CASP10, CBS, CCN1, CCNG2, CCNI, CD302, CD55, CDA, CDKN1A, CEACAM5, CFI, CHAC1, CIT, CKS2, CLC, CLIC4, COL10A1, COL3A1, COL6A1, COL6A2, COMP, CPE,
CRISPLD2, CTH, CTSK, CXCL12, CXCL14, CYFIP2, CYP1B1, CYTIP, DACH1, DBN1, DCN, DDIT4, DEFA5, DEFA6, DNA2, DNAJC12, DNMT3A, DPEP1, DUOX2, E2F3, EAPP, ECT2, EFEMP1, EGR1, EGR3,
EIF4EBP1, EPHB2, ETS2, EVI2A, FABP1, FBLN2, FCGR2A, FCGR2C, FUT1, G0S2, GBP2, GGCX, GLS2, GNAS, GPA33, GRB14, HABP2, HBB, HDGF, HNRNPH3, HOXC6, HSD17B6, HTRA1, ICAM2, IFI30,
IFI44, IFI6, IFIT1, IGFBP1, IGFBP5, INHBE, ISG15, ITPR3, ITPRID2, JCHAIN, JPT1, KLK10, KLK11, LAMB1, LCN2, LEF1, LGALS4, LPAR2, LSM5, LTBP1, LUM, MAOA, MCUB, MFAP2, MFAP4,
MGLL, MGP, MKNK2, MMD, MMP3, MOCOS, MRPS16, MT1F, MT1G, MT1H, MT1HL1, MT1M, MT1X, MTHFD2, MX1, MXRA5, MXRA8, MZB1, NAT1, NDC80, NELL2, NLGN4X, NMU, NNMT, NPTX2,
NPY1R, NRN1, NSG1, NUPR1, OLFM4, OLFML3, P2RX5, PCDH9, PCK2, PCP4, PDCD4, PDGFA, PDGFRA, PELI1, PFKM, PHGDH, PLA2G2A, PLAAT3, PLAAT4, PLK1, PLS3, PNMA8A, PNOC, POU2AF1, PPP1R14B,
PRKAR2B, PSAT1, PSD3, PTGDS, RAB11FIP2, RAD51C, REG1A, REG1B, REG3A, RPS6KA2, RTN3, S100A12, S100A14, S100P, SAMSN1, SCD, SCG5, SDC1, SEL1L3, SERPING1, SHMT2, SLC19A2, SLC20A1, SLC24A3, SLC38A1,
SLC3A2, SLC7A1, SLC7A5, SLC7A7, SLC7A8, SORL1, SPINK1, SPINK4, SPON2, SPTSSA, SSBP2, SST, SSX2IP, STK26, SYBU, TACC3, TCEA1, TFDP2, TFPI2, TGFBI, THBS2, THBS4, THYN1, TMEM123, TMEM158,
TMEM176A, TMEM176B, TNFRSF17, TRAPPC3, TRIB3, TSC22D3, TUBB2B, UCP2, UGT2B15, VCAN, VNN1, VNN2, WDTC1, WNK1, XPOT, ZBTB18, ZEB1, ZFP36L1, ZFPM2

Down-regulated or lower (247):
STATH, ZNF652, G3BP1, CRIP1, DDOST, JAG1, FIS1, HSD17B11, SNRPB, NSDHL, KIF5C, NOP56, GJA1, EOGT, KLF6, PROM1, CD59, SLC44A4, TSPAN1, CLDN8, LTF, HAT1, TGFBR2, TRAF1, TARBP1,
MEIS1, SLC2A3, MAGT1, SOSTDC1, GSN, HNMT, GSDME, SLC47A1, PEG3, SCG2, PEX6, GNA13, TMEM14A, PCOLCE2, IDO1, ID4, CDS2, GABRP, RNF125, KRT17, INPP5F, FAM107A, GPR18, TSPOAP1, PCNA,
CSTB, MED24, SNX7, OAT, HLA-A, ABCG2, TKTL1, NKG7, CCL5, ZNF394, CETN2, DHRS2, SPINK2, PKM, PRF1, IL10RB, CXCR3, NEFH, CYP4B1, NDRG2, ZKSCAN1, RPS4Y1, DLK1, TUBA1A, MPHOSPH8,
HOPX, MAPK1, FXYD3, SCARA3, PLIN3, BBOX1, NQO1, KRT5, NPR3, SFTPC, TMEM230, AKR7A2, RPL39L, CAPN3, MED6, CES1, NTRK2, GALNT14, OPN3, TACSTD2, MAGEH1, IDS, MEST, LGALS2, GZMB,
ATP6V0E2, MICAL3, SCGB1A1, JUP, KRT14, EFNB2, CST7, CGA, CYP24A1, CYFIP1, LRRC17, WIF1, NDRG1, NCALD, WSB2, CDH1, CHST1, ANXA5, PPARG, KRT6A, PLPP3, TNFAIP3, DCBLD2, DRC9, TRIB2,
LYN, SLC22A4, PCYOX1, MRTO4, CD74, AKAP12, KRT7, SAP18, PEG10, BCL2A1, TCEAL1, CTSW, NR4A3, TNFSF10, SLC26A2, SORBS2, APOBEC3B, GZMA, SLC27A2, CAVIN2, HEY1, SLC6A8, SFTPB, B4GALT5, DOCK10,
NIP7, LSP1, NDNF, GPC3, ITPR1, SCGB2A1, MSMB, DSP, RAB11FIP1, MYBPC1, GPR183, ANOS1, IARS2, PTGER4, TGM2, BHLHE41, KCNN4, SCML1, UBE2G2, CSTA, DHTKD1, KRT18, WFDC2, PPP1R15A, CAMK2N1,
RAB27A, RADX, RAB3B, DNAJA3, NPIPB3, DIO2, MEF2C, SPP1, NR0B1, RSL1D1, SLC25A1, MBP, FN1, GCLC, CLEC2D, FMO2, MXRA7, CD34, SLC23A2, E2F2, AKR1C2, KYNU, GLA, LITAF, HPGD,
PRPS2, SFTPA2, CD58, PTN, CD9, REL, GSTP1, COG7, PEBP1, ALDH1A1, PFKL, A2M, IFNG, GPX1, LAPTM4B, SPRR3, LBH, AUTS2, LGALS3, MGST3, TGFBR3, EPHX1, TCTA, PRKCQ, RRS1,
ABCA5, GPI, HLF, CXCL13, PGAM1, ALDH3A1, HLA-DRB1, TBX3, AKR1C1, SRC, GSAP, APOBEC3C, S100A2, NCOA4, PRMT1, CLU, P2RX4, ENPP2, ANXA2, SLC17A5, IL2RB, GZMH
